Organism: Homo sapiens
Source: BioGRID ORCS
Library: Avana (CRISPRn, knockout, Cas9)
Format: Pool, positive selection
Genes scored: 2261
Analysis: STARS
Hit criterion: Score.2 (FDR) < 0.1
Study: Doench JG (2016), PMID 26780180

Hits (139):
- NF2 (NF2, moesin-ezrin-radixin like (MERLIN) tumor suppressor): STARS Score 23.6
- TADA2B (transcriptional adaptor 2B): STARS Score 21.1
- PDCD10 (programmed cell death 10): STARS Score 20.2
- TADA1 (transcriptional adaptor 1): STARS Score 19.7
- SUPT20H (SPT20 homolog, SAGA complex component): STARS Score 17.4
- NF1 (neurofibromin 1): STARS Score 17.3
- KIRREL1 (kirre like nephrin family adhesion molecule 1): STARS Score 17.1
- CCNC (cyclin C): STARS Score 16.3
- TAF5L (TATA-box binding protein associated factor 5 like): STARS Score 15.5
- MED12 (mediator complex subunit 12): STARS Score 15.4
- CUL3 (cullin 3): STARS Score 15.3
- MED19 (mediator complex subunit 19): STARS Score 14.7
- TAOK1 (TAO kinase 1): STARS Score 14.2
- TAF6L (TATA-box binding protein associated factor 6 like): STARS Score 14
- DUSP6 (dual specificity phosphatase 6): STARS Score 13.8
- CUL5 (cullin 5): STARS Score 13.3
- PBRM1 (polybromo 1): STARS Score 13.1
- SGF29 (SAGA complex associated factor 29): STARS Score 13
- SUFU (SUFU negative regulator of hedgehog signaling): STARS Score 12.5
- INTS10 (integrator complex subunit 10): STARS Score 12
- RALGAPB (Ral GTPase activating protein non-catalytic subunit beta): STARS Score 11.7
- CDK8 (cyclin dependent kinase 8): STARS Score 11.1
- PTPA (protein phosphatase 2 phosphatase activator): STARS Score 10.7
- TADA3 (transcriptional adaptor 3): STARS Score 10.4
- NSD1 (nuclear receptor binding SET domain protein 1): STARS Score 10.4
- PTEN (phosphatase and tensin homolog): STARS Score 10.4
- KCTD5 (potassium channel tetramerization domain containing 5): STARS Score 10.4
- KCTD10 (potassium channel tetramerization domain containing 10): STARS Score 10.3
- KEAP1 (kelch like ECH associated protein 1): STARS Score 10.1
- TP53 (tumor protein p53): STARS Score 9.64
- PICALM (phosphatidylinositol binding clathrin assembly protein): STARS Score 9.63
- ZNF217 (zinc finger protein 217): STARS Score 9.36
- SMARCE1 (SWI/SNF related BAF chromatin remodeling complex subunit E1): STARS Score 9.28
- UBE2F (ubiquitin conjugating enzyme E2 F (putative)): STARS Score 9.17
- INTS14 (integrator complex subunit 14): STARS Score 9.1
- MAP4K4 (mitogen-activated protein kinase kinase kinase kinase 4): STARS Score 9.05
- ARIH2 (ariadne RBR E3 ubiquitin protein ligase 2): STARS Score 9.02
- MYBL1 (MYB proto-oncogene like 1): STARS Score 8.76
- RNF7 (ring finger protein 7): STARS Score 8.63
- RNF146 (ring finger protein 146): STARS Score 8.54
- TXNRD1 (thioredoxin reductase 1): STARS Score 8.25
- ARID2 (AT-rich interaction domain 2): STARS Score 8.17
- RB1 (RB transcriptional corepressor 1): STARS Score 8.16
- CEP43 (centrosomal protein 43): STARS Score 8.09
- MYO9B (myosin IXB): STARS Score 8.05
- STAT3 (signal transducer and activator of transcription 3): STARS Score 7.94
- CTNNB1 (catenin beta 1): STARS Score 7.52
- PPM1A (protein phosphatase, Mg2+/Mn2+ dependent 1A): STARS Score 7.46
- PNPLA4 (patatin like domain 4, phospholipase and triacylglycerol lipase): STARS Score 7.44
- MED24 (mediator complex subunit 24): STARS Score 7.37
- PRAG1 (PEAK1 related, kinase-activating pseudokinase 1): STARS Score 7.36
- MED13 (mediator complex subunit 13): STARS Score 7.36
- KRIT1 (KRIT1 ankyrin repeat containing): STARS Score 7.3
- SMARCB1 (SWI/SNF related BAF chromatin remodeling complex subunit B1): STARS Score 7.26
- TBL1XR1 (TBL1X/Y related 1): STARS Score 7.17
- ACTN4 (actinin alpha 4): STARS Score 7.13
- HPRT1 (hypoxanthine phosphoribosyltransferase 1): STARS Score 6.98
- ARHGAP35 (Rho GTPase activating protein 35): STARS Score 6.83
- FRYL (FRY like transcription coactivator): STARS Score 6.54
- EHMT2 (euchromatic histone lysine methyltransferase 2): STARS Score 6.48
- CD44 (CD44 molecule (IN blood group)): STARS Score 6.47
- SAV1 (salvador family WW domain containing protein 1): STARS Score 6.44
- BPY2C (basic charge Y-linked 2C): STARS Score 6.28
- BPY2B (basic charge Y-linked 2B): STARS Score 6.28
- BPY2 (basic charge Y-linked 2): STARS Score 6.28
- CAB39 (calcium binding protein 39): STARS Score 6.25
- IQGAP1 (IQ motif containing GTPase activating protein 1): STARS Score 6.19
- PTPN12 (protein tyrosine phosphatase non-receptor type 12): STARS Score 6.12
- DCUN1D3 (defective in cullin neddylation 1 domain containing 3): STARS Score 6.09
- CYB5R4 (cytochrome b5 reductase 4): STARS Score 6.09
- SUPT7L (SPT7 like, STAGA complex subunit gamma): STARS Score 5.88
- SMARCA4 (SWI/SNF related BAF chromatin remodeling complex subunit ATPase 4): STARS Score 5.88
- CDKN1B (cyclin dependent kinase inhibitor 1B): STARS Score 5.82
- C1GALT1C1 (C1GALT1 specific chaperone 1): STARS Score 5.64
- AMOTL2 (angiomotin like 2): STARS Score 5.61
- MED23 (mediator complex subunit 23): STARS Score 5.6
- INTS13 (integrator complex subunit 13): STARS Score 5.6
- CAND1 (cullin associated and neddylation dissociated 1): STARS Score 5.41
- MAP2K1 (mitogen-activated protein kinase kinase 1): STARS Score 5.41
- MED10 (mediator complex subunit 10): STARS Score 5.23
- CREBBP (CREB binding lysine acetyltransferase): STARS Score 5.22
- CHRNA3 (cholinergic receptor nicotinic alpha 3 subunit): STARS Score 5.21
- WDR20 (WD repeat domain 20): STARS Score 5.18
- MED15 (mediator complex subunit 15): STARS Score 5.09
- BTBD9 (BTB domain containing 9): STARS Score 5.05
- NRP1 (neuropilin 1): STARS Score 4.99
- DHX29 (DExH-box helicase 29): STARS Score 4.9
- SERPINB4 (serpin family B member 4): STARS Score 4.84
- ARID4A (AT-rich interaction domain 4A): STARS Score 4.78
- CHEK2 (checkpoint kinase 2): STARS Score 4.76
- SPRY2 (sprouty RTK signaling antagonist 2): STARS Score 4.76
- RAB35 (RAB35, member RAS oncogene family): STARS Score 4.75
- BRD7 (bromodomain containing 7): STARS Score 4.68
- ARRDC3 (arrestin domain containing 3): STARS Score 4.64
- FBXO11 (F-box protein 11): STARS Score 4.61
- UBE2R2 (ubiquitin conjugating enzyme E2 R2): STARS Score 4.53
- EP300 (EP300 lysine acetyltransferase): STARS Score 4.53
- DGKD (diacylglycerol kinase delta): STARS Score 4.51
- TLE4 (TLE family member 4, transcriptional corepressor): STARS Score 4.49
- LHFPL2 (LHFPL tetraspan subfamily member 2): STARS Score 4.49
- ARHGAP21 (Rho GTPase activating protein 21): STARS Score 4.45
- PPP5C (protein phosphatase 5 catalytic subunit): STARS Score 4.45
- PPP2R3C (protein phosphatase 2 regulatory subunit B''gamma): STARS Score 4.44
- STEAP1 (STEAP family member 1): STARS Score 4.44
- LATS2 (large tumor suppressor kinase 2): STARS Score 4.43
- DAZ4 (deleted in azoospermia 4): STARS Score 4.41
- DAZ2 (deleted in azoospermia 2): STARS Score 4.41
- TSPYL2 (TSPY like 2): STARS Score 4.38
- PPP6C (protein phosphatase 6 catalytic subunit): STARS Score 4.38
- LEKR1 (leucine, glutamate and lysine rich 1): STARS Score 4.35
- SH3GLB1 (SH3 domain containing GRB2 like, endophilin B1): STARS Score 4.25
- CYRIB (CYFIP related Rac1 interactor B): STARS Score 4.22
- KCTD9 (potassium channel tetramerization domain containing 9): STARS Score 4.15
- SEC14L1 (SEC14 like lipid binding 1): STARS Score 4.13
- ARHGAP29 (Rho GTPase activating protein 29): STARS Score 4.11
- MED1 (mediator complex subunit 1): STARS Score 4.1
- ZFY (zinc finger protein Y-linked): STARS Score 4.07
- QKI (QKI, KH domain containing RNA binding): STARS Score 4.06
- PZP (PZP alpha-2-macroglobulin like): STARS Score 4.03
- SLC35A1 (solute carrier family 35 member A1): STARS Score 4.02
- PEA15 (proliferation and apoptosis adaptor protein 15): STARS Score 3.97
- LCOR (ligand dependent nuclear receptor corepressor): STARS Score 3.97
- WDR1 (WD repeat domain 1): STARS Score 3.95
- CDY2B (chromodomain Y-linked 2B): STARS Score 3.92
- CDY2A (chromodomain Y-linked 2A): STARS Score 3.92
- CDY1 (chromodomain Y-linked 1): STARS Score 3.83
- CDY1B (chromodomain Y-linked 1B): STARS Score 3.83
- ABI3BP (ABI family member 3 binding protein): STARS Score 3.82
- STX17 (syntaxin 17): STARS Score 3.79
- PHOSPHO2 (phosphatase, orphan 2): STARS Score 3.79
- USP6NL (USP6 N-terminal like): STARS Score 3.73
- LUZP4 (leucine zipper protein 4): STARS Score 3.71
- GPR65 (G protein-coupled receptor 65): STARS Score 3.71
- C21orf91 (chromosome 21 open reading frame 91): STARS Score 3.7
- PRY2 (PTPN13 like Y-linked 2): STARS Score 3.7
- PRY (PTPN13 like Y-linked): STARS Score 3.7
- RCOR1 (REST corepressor 1): STARS Score 3.69
- ATXN7 (ataxin 7): STARS Score 3.66
- MNT (MAX network transcriptional repressor): STARS Score 3.64

Screen: Increased drug resistance in A-375, Selumetinib 200 nM
With the Avana library screened in the lentiGuide vector, 139 genes showed selumetinib resistance (A-375 cells; STARS analysis at FDR < 10%).
Cells: A-375 (Melanoma Cell Line)
Setup: Drug Exposure, 14 Days, Selumetinib 200 nM
Phenotype: response to chemicals
